Set: MLH1
Species: Homo sapiens
Database: Harmonizome dataset CM4AI KOLF21J CRISPRi Gene Perturbation Atlas
Description: mutL homolog 1. This gene was identified as a locus frequently mutated in hereditary nonpolyposis colon cancer (HNPCC). It is a human homolog of the E. coli DNA mismatch repair gene mutL, consistent with the characteristic alterations in microsatellite sequences (RER+phenotype) found in HNPCC. Alternative splicing results in multiple transcript variants encoding distinct isoforms. Additional transcript variants have been described, but their full-length natures have not been determined.[provided by RefSeq, Nov 2009] (NCBI Entrez Gene Database, 4292)
Set type: gene perturbation
Association: gene-gene perturbation associations by differential expression of gene A following perturbation of gene B
Measurement: gene expression by RNA-seq

Increased expression (274):
TMPRSS11F FGL2 GFRA3 PDYN MBLAC1 ZNF467 SERPINE1 RIMBP2 PEAR1 CLEC19A PERM1 FAM90A1 BTC IL22RA1 ANKRD22 HLF LAPTM5 SLFN11 LURAP1L CSRP3 LAX1 NR1H4 ASB15 SLC6A2 SERPINA11
CD19 CSMD3 SULT1A4 ASB10 ADAT3 NPIPA8 PTK6 FAM216B ADH7 AVP MYO16 NMU THSD1 SP5 PRR22 COPZ2 PRSS36 KCNE4 FABP4 CIITA MYOM3 VAMP2 TRIM77 TNFAIP3 OTUD6A
ADGB SFTPB DOK6 GNAT1 FAM9B SRL TEX53 BNC1 SPEM1 KRT86 SPRR2F SLC2A7 TMPRSS6 ASB9 FOXC1 ATP4B NDP ACE2 CYP21A2 CAPN6 TMOD4 NHERF4 LOC124903233 H4C14 CALHM4
EZHIP CFAP276 ATP5MGL CCDC190 MINAR2 HTD2 GIPC3 PCDHGC3 LRRC73 TAS1R2 FAM43B NXPE1 OAS3 FOXD1 GABRB2 ACTRT1 FPR2 FPR1 FAM153A TBX22 WEE2 AKR1D1 DAO BBS5 PTH
EXOC3L1 SLC12A3 PRRT4 BHLHA9 SCRT1 CACNA1S CYP3A4 CATSPERD CLIP4 MAL PLVAP POTEI CNTF TTLL11 POLE3 LCT BTNL3 CTAGE9 PTGIR LCN1 SLC32A1 WFDC1 GOLGA6A SLC36A2 MYF6
ACTR3C ACKR1 TBC1D21 FAM163A ZMYND15 COL11A2 CMTM5 PLA2G4E PLA2G4B KRT15 KRT3 SLC6A17 SERINC4 IBSP AKR7A3 CDH22 MYADML2 GPR150 PLA2G2C KCNA2 ARHGAP40 CCNA1 CNR1 LMX1B OTOP2
OR14J1 CYBB TRIM50 ENTPD2 BAHCC1 IL1A KISS1 CYP26B1 PLA1A LRRK2 PTPN20 COL9A2 DRC7 MSANTD1 ZC2HC1B DBH NRGN CACNG3 FRMPD1 ASCL2 STOML3 CD38 CEACAM21 PADI6 IRX4
MEIG1 ALLC STAP1 OR14A16 RNASE9 APOL6 RNASE6 BTBD19 AKR1C2 DSPP KCNH3 HIGD1C SHISA3 PPFIA3 SLC25A34 TACSTD2 GPR22 RDH16 SLC25A21 RPL35 PLPPR3 CLCN7 ZBTB37 BCAT2 MMP26
LOXHD1 CRYAB SMAD1 FZD8 PWWP3B SMPDL3A EHD2 SYPL1 JPT1 MRPL33 AFAP1L2 LMBRD2 ERAS TOMM7 ZNRD2 PRAM1 RGS12 ZIC5 OTULINL NSUN5 GTF3C1 E2F7 DNAAF11 SCGB2B2 DCXR
ARF5 SDC3 PIBF1 TAF5L TMA7 EPHX3 SLA2 PRR19 NLRP1 EEF2KMT FLT4 ZFP36L2 PRSS27 TMEM61 CCSER1 PDE6G PSTPIP1 HEY1 RAB27A IP6K3 PCDHGA9 CD52 PRKAB1 ZC3H8 OSMR
CNTLN PIGC C6orf120 CHD5 FBXO32 SUGT1 GUCA1A KIAA1586 FHL3 ATXN2L PCYOX1L ALG1L2 ULK3 MAP3K20 ZGPAT AP3B1 ATXN2 SLC16A2 SIVA1 SDC1 MGLL IFFO1 NOX4 UBE2I

Decreased expression (117):
- HSD3B7 (hydroxy-delta-5-steroid dehydrogenase, 3 beta- and steroid delta-isomerase 7)
- STK36 (serine/threonine kinase 36)
- NACAD (NAC alpha domain containing)
- STOML1 (stomatin like 1)
- SHE (Src homology 2 domain containing E)
- RGL4 (ral guanine nucleotide dissociation stimulator like 4)
- GFAP (glial fibrillary acidic protein)
- SLC15A5 (solute carrier family 15 member 5)
- SUZ12 (SUZ12 polycomb repressive complex 2 subunit)
- STAB1 (stabilin 1)
- PCDHGA11 (protocadherin gamma subfamily A, 11)
- CD34 (CD34 molecule)
- TSKS (testis specific serine kinase substrate)
- EPN3 (epsin 3)
- PSD2 (pleckstrin and Sec7 domain containing 2)
- FXYD3 (FXYD domain containing ion transport regulator 3)
- VTCN1 (V-set domain containing T cell activation inhibitor 1)
- PSORS1C1 (psoriasis susceptibility 1 candidate 1)
- ST8SIA5 (ST8 alpha-N-acetyl-neuraminide alpha-2,8-sialyltransferase 5)
- TMEM176B (transmembrane protein 176B)
- TMPRSS11E (transmembrane serine protease 11E)
- LYPD5 (LY6/PLAUR domain containing 5)
- ABHD15 (abhydrolase domain containing 15)
- MLANA (melan-A)
- DNAAF1 (dynein axonemal assembly factor 1)
- CFAP418 (cilia and flagella associated protein 418)
- OPTC (opticin)
- H4C2 (H4 clustered histone 2)
- PCDHAC1 (protocadherin alpha subfamily C, 1)
- DENND2D (DENN domain containing 2D)
- GCNT7 (glucosaminyl (N-acetyl) transferase family member 7)
- CD27 (CD27 molecule)
- HSD11B1 (hydroxysteroid 11-beta dehydrogenase 1)
- PCDHGA5 (protocadherin gamma subfamily A, 5)
- CXCR2 (C-X-C motif chemokine receptor 2)
- C1orf87 (chromosome 1 open reading frame 87)
- GAPDHS (glyceraldehyde-3-phosphate dehydrogenase, spermatogenic)
- KLHDC8A (kelch domain containing 8A)
- GPR18 (G protein-coupled receptor 18)
- SAT2 (spermidine/spermine N1-acetyltransferase family member 2)
- CRTAC1 (cartilage acidic protein 1)
- HMOX1 (heme oxygenase 1)
- RAB3IP (RAB3A interacting protein)
- MLH1 (mutL homolog 1)
- EIF3A (eukaryotic translation initiation factor 3 subunit A)
- CACNA1E (calcium voltage-gated channel subunit alpha1 E)
- CAMKV (CaM kinase like vesicle associated)
- HYOU1 (hypoxia up-regulated 1)
- ZNF283 (zinc finger protein 283)
- STBD1 (starch binding domain 1)
- DVL2 (dishevelled segment polarity protein 2)
- CYP39A1 (cytochrome P450 family 39 subfamily A member 1)
- CMAS (cytidine monophosphate N-acetylneuraminic acid synthetase)
- ZDHHC3 (zDHHC palmitoyltransferase 3)
- EML4 (EMAP like 4)
- RAB1B (RAB1B, member RAS oncogene family)
- EXOG (exo/endonuclease G)
- DUSP12 (dual specificity phosphatase 12)
- ART3 (ADP-ribosyltransferase 3 (inactive))
- SULT1C4 (sulfotransferase family 1C member 4)
- YTHDC2 (YTH N6-methyladenosine RNA binding protein C2)
- LAMTOR4 (late endosomal/lysosomal adaptor, MAPK and MTOR activator 4)
- IQUB (IQ motif and ubiquitin domain containing)
- SHISAL2B (shisa like 2B)
- ALPK1 (alpha kinase 1)
- TMEM25 (transmembrane protein 25)
- ADH4 (alcohol dehydrogenase 4 (class II), pi polypeptide)
- DCAF8 (DDB1 and CUL4 associated factor 8)
- CXCL17 (C-X-C motif chemokine ligand 17)
- APOA1 (apolipoprotein A1)
- MMAA (metabolism of cobalamin associated A)
- ARIH2 (ariadne RBR E3 ubiquitin protein ligase 2)
- TMEM11 (transmembrane protein 11)
- FRG1 (FSHD region gene 1)
- ZNF221 (zinc finger protein 221)
- NOX3 (NADPH oxidase 3)
- ARMH3 (armadillo like helical domain containing 3)
- POM121C (POM121 transmembrane nucleoporin C)
- ADIPOR1 (adiponectin receptor 1)
- VCP (valosin containing protein)
- SUMO4 (small ubiquitin like modifier 4)
- ZNF324 (zinc finger protein 324)
- C3orf49 (chromosome 3 open reading frame 49)
- ZNF37A (zinc finger protein 37A)
- RBM22 (RNA binding motif protein 22)
- SLC44A2 (solute carrier family 44 member 2 (CTL2 blood group))
- PCNX3 (pecanex 3)
- C3orf18 (chromosome 3 open reading frame 18)
- FN1 (fibronectin 1)
- NTMT2 (N-terminal Xaa-Pro-Lys N-methyltransferase 2)
- ADIPOR2 (adiponectin receptor 2)
- KBTBD2 (kelch repeat and BTB domain containing 2)
- ZNF621 (zinc finger protein 621)
- CNGA1 (cyclic nucleotide gated channel subunit alpha 1)
- GPANK1 (G-patch domain and ankyrin repeats 1)
- EIF4EBP2 (eukaryotic translation initiation factor 4E binding protein 2)
- TMEM115 (transmembrane protein 115)
- NCBP1 (nuclear cap binding protein subunit 1)
- SMAGP (small cell adhesion glycoprotein)
- TMEM240 (transmembrane protein 240)
- KIAA0319 (KIAA0319)
- ADCY10 (adenylate cyclase 10)
- SMG7 (SMG7 nonsense mediated mRNA decay factor)
- ATPAF2 (ATP synthase mitochondrial F1 complex assembly factor 2)
- POLE (DNA polymerase epsilon, catalytic subunit)
- COL4A1 (collagen type IV alpha 1 chain)
- RBM26 (RNA binding motif protein 26)
- CHD7 (chromodomain helicase DNA binding protein 7)
- JARID2 (jumonji and AT-rich interaction domain containing 2)
- METTL25B (methyltransferase like 25B)
- PTPRG (protein tyrosine phosphatase receptor type G)
- CYP3A7 (cytochrome P450 family 3 subfamily A member 7)
- ZNF628 (zinc finger protein 628)
- RIMS2 (regulating synaptic membrane exocytosis 2)
- SLC22A5 (solute carrier family 22 member 5)
- CDK13 (cyclin dependent kinase 13)
- SRRM2 (serine/arginine repetitive matrix 2)
